Organism: Homo sapiens
Source: Enrichr library LINCS L1000 Chem Pert Consensus Sigs
Set type: genes differentially expressed after treatment with a drug or compound
Resource: https://maayanlab.cloud/sigcom-lincs/#/Download

Up-regulated or higher (248):
A2M, ABCA8, ACAT1, ACTA2, ACTC1, ACTG2, ADGRL2, ADH1B, ADH5, AEBP1, AFP, AGT, AKAP12, AKIRIN1, AKR1B1, ALCAM, ALDH1A2, ALDH1A3, ALDH9A1, ANK2, AOC3, AOX1, APOA2, APOH, ARHGEF3,
ARL6IP5, ARPC1B, ASAP1, ATP1B3, ATP6V0E2, AZGP1, BPIFA1, BST2, C1S, C3, C7, CADPS2, CAP2, CASQ2, CCL19, CCL21, CCN1, CCN2, CCNG1, CD93, CDH2, CEACAM1, CEACAM5, CES1, CHD7,
CHGB, CHRDL1, CKB, CLIC5, CNN1, COCH, COL14A1, COL6A3, CORO1A, CRABP1, CRIP1, CRYAB, CTSB, CTSH, CXCL12, CXCL8, CYP4B1, DCN, DDX3Y, DES, DHRS7, DIPK1A, DLD, EIF1AY, EIF5,
EIF5A, ELP1, EOGT, ESYT1, FABP4, FABP5, FADS1, FAM162A, FAM171A1, FBLN1, FBLN5, FGG, FOXN3, FYB1, GALNT12, GALNT2, GAS1, GDF15, GNAS, GOLGA8A, GOLGA8H, GOT2, GPC3, GPD1L, GREB1,
GYG1, GYS1, HCLS1, HMGCS1, HNRNPL, HOMER2, HOOK2, HSP90B1, HSPB8, HTR2B, IGF1, IGFBP5, IKZF1, IL16, IL6ST, IRAK1, ITGAE, ITIH5, JPT1, KDM5D, KLF2, KPNA3, LAMA4, LAMB1, LAMP5,
LCP1, LGALS3BP, LIG1, LPP, LRRFIP1, LSM5, MAB21L2, MAF, MAGEA12, MAGEA3, MAGEA6, MAOA, MATN2, MCAM, MEIS1, MEIS2, MFAP4, MFAP5, MICAL1, MOXD1, MPDZ, MSL1, MSMB, MTUS1, MX2,
MYCBP, MYH10, MYH11, NDN, NEFH, NEFM, NFIB, NR2F1, NR2F2, NUCKS1, NUTF2, OGN, OLFM4, OLFML3, PALLD, PALMD, PCOLCE2, PCP4, PDE8B, PDIA3, PDZRN3, PEBP1, PEG3, PHYH, PIP,
PLA2G2A, PLAT, PLCB4, PLCG1, PLCL1, PLN, PNMA1, PPP2R5E, PRMT1, PSMA7, PTDSS1, PTGIS, PTPRM, RBM25, RBP1, RCAN1, RELN, REV3L, RGS4, RGS5, RNF144A, RPN2, RPS27L, RPS4Y1, RPS6KA1,
RXYLT1, SCNN1A, SELENOW, SERPINF1, SETBP1, SFRP1, SLC16A1, SLC35E3, SLC44A4, SLCO2A1, SLIT2, SLPI, SNX1, SOBP, SORBS1, SORD, SOX11, SPARC, SPOP, SRPX, SRSF5, SSR3, STK39, STOM, STUB1,
STXBP2, SUCLG2, SVEP1, TCTA, TESC, TF, TFDP1, TFPI, TGFBR3, TGM2, TIMP3, TMSB15A, TOX3, TRIM44, TUBA1A, U2AF1, UBP1, USP13, USP9Y, VEGFD, VLDLR, VWF, ZMPSTE24

Down-regulated or lower (247):
ABCC3, ACSM3, ADGRE2, AHSP, AKR1C3, ALAS2, ALDH2, ANXA1, ANXA4, ATP10D, ATP2B1, ATP2B2, AUTS2, BCAT1, BCL11A, BCL2L1, BHLHE40, BID, BIK, BIRC3, BLNK, BLVRB, BPGM, CA2, CALM3,
CALML5, CASP1, CASP4, CAV2, CCNH, CD40, CD9, CDCA4, CDH13, CEBPB, CEP57, CHAC1, CHEK1, CHI3L1, CHST1, CIAO3, CLC, CLIC3, CLIC4, CLIP2, CNPY3, COL11A1, COMT, COPS7A, CPA3,
CRABP2, CRYBG1, CTBP2, CTH, CTNND1, CXCL10, DAAM2, DAPK1, DDIT3, DEFA4, DFFA, DFFB, DLX2, DNAJB1, DNAJB9, DNAJC6, DSE, DSG1, DSG2, DSP, DUSP11, DYNLT1, EFHD1, ELANE, EREG,
ETNPPL, EVI2A, EZR, F2RL1, FAH, FAM117A, FEZ1, FGFR2, FGFR3, FOXC1, FOXG1, FTH1, GADD45A, GADD45B, GALNT3, GAS6, GBP2, GNA15, GPR88, GRAMD1C, GRB7, GSDMB, HAL, HBD, HIC2,
HMGCS2, HOMER3, HOXD1, HSPA6, HTRA1, IER5, INSL4, IRX5, ITM2C, JAG1, JUP, KCTD5, KDELR3, KLK5, KLK7, KMO, LARP6, LGALS3, LIN37, LIN7A, LMO4, LTBP1, LYPD1, MAP3K5, MAP3K7CL,
MAP7, MCTP1, MCUB, MGLL, MKNK1, MMP13, MMP7, MPO, MS4A3, MUC16, MYB, MYBL1, MYC, MYOF, NAB2, NAGK, NCAPD2, NDP, NFE2, NFE2L3, NFKB2, NLRP2, NMT1, NNMT, NPTX2,
NRGN, NTRK2, OSBPL3, OSER1, PAPSS2, PAWR, PCK1, PCSK1, PELI1, PERP, PFDN5, PHIP, PIBF1, PKP1, PLAU, PLEKHF1, PLEKHF2, PLXNB2, PMM2, PSAT1, PSMF1, PSPH, PXDC1, RAB13, RAB20,
RAB9A, RAP1GAP2, RFC2, RGS3, RIN2, RIPK2, RMND5B, RNASE1, RRP8, S100A10, S100A8, S100A9, S100P, SAP30, SDC4, SGMS1, SHB, SHROOM2, SIK1, SLC14A1, SLC1A1, SLC1A3, SLC27A3, SLC38A2, SLC7A7,
SMC1A, SMOX, SNAP29, SNX13, SOD2, SORL1, SOX9, SPON1, SPRY2, SST, STC2, SULF1, TCEAL9, TESK1, TFAP2C, TFEC, TGDS, TGIF1, THAP7, TLR4, TMEM176B, TNFAIP1, TNFAIP2, TNFRSF11B, TNFRSF1A,
TNIK, TNS3, TOB1, TPBG, TPD52L1, TRIB3, TRIM2, TRPS1, TSC22D1, TUFT1, UPP1, UST, VAMP8, VCAM1, VNN1, VPS72, VTCN1, WDR41, WDR91, WNT5B, ZFP36L2, ZNF395

Set: Nerol
